Organism: Homo sapiens
Source: Harmonizome dataset Tahoe Therapeutics Tahoe 100M Perturbation Atlas
Set type: drug perturbation
Association: gene-drug perturbation associations by differential expression of gene following drug perturbation
Measurement: gene expression by RNA-seq

Increased expression (100):
EEF2 ERO1A RPL3 HSP90B1 SCD SSBP2 GNPDA1 ECT2 PDE4B HSPA5 RBPJ HSP90AB1 NFAT5 KMT2E PPP1R15A ELOVL5 ENO2 VCL LPP KDM3A TXNIP CNOT6L NUP58 CALR HELZ
ZNF292 TFG NFIA PCBP2 KIF5B RNF145 EZR DHFR RBM39 ITGB1 SMC3 CPED1 SRRM2 HNRNPA1 PER1 ZFC3H1 DSCAM CDC73 TPR NAMPT HNRNPA2B1 HNRNPU MLLT10 INSIG2 SYNCRIP
CENPF FAT1 P4HA1 UBA6 PPP3CA FXR1 CD47 P4HB WAC CTBP2 TOP2A BNIP3L TPM4 CRIM1 QKI PDIA6 CASC3 GOLGA4 XPO1 FAM168A TRPM7 TOP1 SMG7 VMP1 MKI67
KPNB1 DHX15 DDIT4 CITED2 GFPT1 TGFBR3 EVI5 NCKAP1 ATOSA ADAM9 ASXL1 LOC112694756 RBM25 PDIA3 FAM13A PUM1 CSNK1A1 NBAS HILPDA DYNC1H1 KMT2C MKLN1 DSTN CRY1 GLS2

Decreased expression (100):
PDE4D, GAPDH, TPT1, RPS8, RPS6, TXNRD1, RPL35A, RPL34, IMMP2L, RPS2, RPS12, RPL26, RPL9, ACTG1, SLC38A2, SERPINB1, RPL12, SQSTM1, RPLP1, RPL19, RPL17-C18orf32, TAS2R14, RPS23, RPL32, RPLP2,
CD55, RPL36, RPS19, NFE2L2, S100A4, RPL31, RPS16, S100A6, BBS9, S100A10, ARL4C, ERCC6L2, SMYD3, SPRY1, TASOR2, ALDH1A2, RPS13, RPL38, RPL23, RPS17, TM4SF1, RPS29, STAT1, HSP90AA1, EGFR,
RPS27A, ALDH3A2, GCLM, B2M, JMJD1C, EXT1, TNFRSF11B, TBC1D5, RPS3, RAB27B, MACROD2, RPS11, OSMR, RPS5, RPS10, HEG1, FTL, RPL11, FER, ITFG1, STXBP5, RPS14, ATP9B, ERC2, RPL36A,
RPL28, IFITM3, PYGB, EIF1, GBE1, VTI1A, MIPOL1, MYL12A, RPS27, RTN4, RALGAPA1, PTMA, AHI1, RPS24, RPL37A, RPLP0, ACTR2, MAP3K14, FBXL17, SPIDR, PARD3B, CCND1, SPIRE1, ARB2A, LRRC7

Set: Imiquimod (hydrochloride)_SNU-1
Imiquimod (hydrochloride) perturbation in SNU-1 cell line (Tahoe Therapeutics)
